Organism: Homo sapiens
Source: Harmonizome dataset Tahoe Therapeutics Tahoe 100M Perturbation Atlas
Set type: drug perturbation
Association: gene-drug perturbation associations by differential expression of gene following drug perturbation
Measurement: gene expression by RNA-seq

Increased expression (100):
- HSP90AA1 (heat shock protein 90 alpha family class A member 1)
- MBNL1 (muscleblind like splicing regulator 1)
- NFATC2 (nuclear factor of activated T cells 2)
- LMO7 (LIM domain 7)
- FTH1 (ferritin heavy chain 1)
- LRRFIP1 (LRR binding FLII interacting protein 1)
- B2M (beta-2-microglobulin)
- HSP90AB1 (heat shock protein 90 alpha family class B member 1)
- MYOF (myoferlin)
- DOK5 (docking protein 5)
- LDHA (lactate dehydrogenase A)
- RPS12 (ribosomal protein S12)
- CD44 (CD44 molecule (IN blood group))
- MTSS1 (MTSS I-BAR domain containing 1)
- CLU (clusterin)
- ENO1 (enolase 1)
- MT2A (metallothionein 2A)
- ESYT2 (extended synaptotagmin 2)
- MBNL2 (muscleblind like splicing regulator 2)
- IFIT3 (interferon induced protein with tetratricopeptide repeats 3)
- FNDC3B (fibronectin type III domain containing 3B)
- RPS8 (ribosomal protein S8)
- IFITM1 (interferon induced transmembrane protein 1)
- TXNIP (thioredoxin interacting protein)
- HIVEP2 (HIVEP zinc finger 2)
- IFI44L (interferon induced protein 44 like)
- KTN1 (kinectin 1)
- MSN (moesin)
- SAMD9 (sterile alpha motif domain containing 9)
- NFAT5 (nuclear factor of activated T cells 5)
- BNIP3L (BCL2 interacting protein 3 like)
- IFIT2 (interferon induced protein with tetratricopeptide repeats 2)
- SIK3 (SIK family kinase 3)
- PDLIM5 (PDZ and LIM domain 5)
- MEF2A (myocyte enhancer factor 2A)
- EIF2AK2 (eukaryotic translation initiation factor 2 alpha kinase 2)
- RACK1 (receptor for activated C kinase 1)
- TGM2 (transglutaminase 2)
- CAMK2D (calcium/calmodulin dependent protein kinase II delta)
- SEPTIN9 (septin 9)
- PICALM (phosphatidylinositol binding clathrin assembly protein)
- ZSWIM6 (zinc finger SWIM-type containing 6)
- KMT2E (lysine methyltransferase 2E (inactive))
- MT1E (metallothionein 1E)
- EXT1 (exostosin glycosyltransferase 1)
- IFITM3 (interferon induced transmembrane protein 3)
- CSNK1A1 (casein kinase 1 alpha 1)
- ARHGAP21 (Rho GTPase activating protein 21)
- RPL21 (ribosomal protein L21)
- PDE4D (phosphodiesterase 4D)
- DIAPH1 (diaphanous related formin 1)
- RFX2 (regulatory factor X2)
- ECE1 (endothelin converting enzyme 1)
- ARIH1 (ariadne RBR E3 ubiquitin protein ligase 1)
- DHX34 (DExH-box helicase 34)
- ATP2B4 (ATPase plasma membrane Ca2+ transporting 4)
- SRRM2 (serine/arginine repetitive matrix 2)
- HLA-E (major histocompatibility complex, class I, E)
- APLP2 (amyloid beta precursor like protein 2)
- ANKRD28 (ankyrin repeat domain 28)
- IFI27 (interferon alpha inducible protein 27)
- IFI6 (interferon alpha inducible protein 6)
- AKAP9 (A-kinase anchoring protein 9)
- STAT1 (signal transducer and activator of transcription 1)
- RPL17-C18orf32 (RPL17-C18orf32 readthrough)
- RPS2 (ribosomal protein S2)
- EIF4G2 (eukaryotic translation initiation factor 4 gamma 2)
- NRIP1 (nuclear receptor interacting protein 1)
- RNASEH2A (ribonuclease H2 subunit A)
- CNTNAP3 (contactin associated protein family member 3)
- RPS6 (ribosomal protein S6)
- SMAD3 (SMAD family member 3)
- SYNE2 (spectrin repeat containing nuclear envelope protein 2)
- DNAJA1 (DnaJ heat shock protein family (Hsp40) member A1)
- RPL37 (ribosomal protein L37)
- RPS17 (ribosomal protein S17)
- NECTIN1 (nectin cell adhesion molecule 1)
- ANKRD12 (ankyrin repeat domain 12)
- RPS6KA3 (ribosomal protein S6 kinase A3)
- MYADM (myeloid associated differentiation marker)
- SLC2A1 (solute carrier family 2 member 1)
- EFNA5 (ephrin A5)
- JMJD1C (jumonji domain containing 1C)
- PELI2 (pellino E3 ubiquitin protein ligase family member 2)
- FTL (ferritin light chain)
- CDKN2A (cyclin dependent kinase inhibitor 2A)
- ANO6 (anoctamin 6)
- ANXA1 (annexin A1)
- PALM2AKAP2 (PALM2 and AKAP2 fusion)
- AKAP13 (A-kinase anchoring protein 13)
- SLK (STE20 like kinase)
- SET (SET nuclear proto-oncogene)
- RPLP2 (ribosomal protein lateral stalk subunit P2)
- RASAL2 (RAS protein activator like 2)
- FOXP1 (forkhead box P1)
- PITPNB (phosphatidylinositol transfer protein beta)
- LUZP1 (leucine zipper protein 1)
- RPL23 (ribosomal protein L23)
- RPS3 (ribosomal protein S3)
- ITGA2 (integrin subunit alpha 2)

Decreased expression (100):
- AHNAK (AHNAK nucleoprotein)
- TIMP3 (TIMP metallopeptidase inhibitor 3)
- FLNB (filamin B)
- HSPA5 (heat shock protein family A (Hsp70) member 5)
- NAMPT (nicotinamide phosphoribosyltransferase)
- HSP90B1 (heat shock protein 90 beta family member 1)
- SULF1 (sulfatase 1)
- H1-0 (H1.0 linker histone)
- DPYD (dihydropyrimidine dehydrogenase)
- PTMA (prothymosin alpha)
- EMP1 (epithelial membrane protein 1)
- PHLDB2 (pleckstrin homology like domain family B member 2)
- CANX (calnexin)
- RBM39 (RNA binding motif protein 39)
- IL1RAPL1 (interleukin 1 receptor accessory protein like 1)
- KCNMA1 (potassium calcium-activated channel subfamily M alpha 1)
- CD55 (CD55 molecule (Cromer blood group))
- TMSB4X (thymosin beta 4 X-linked)
- ARFGEF2 (ARF guanine nucleotide exchange factor 2)
- GAPDH (glyceraldehyde-3-phosphate dehydrogenase)
- S100A10 (S100 calcium binding protein A10)
- CUL4B (cullin 4B)
- PGK1 (phosphoglycerate kinase 1)
- ANLN (anillin, actin binding protein)
- DDX17 (DEAD-box helicase 17)
- ADAMTS6 (ADAM metallopeptidase with thrombospondin type 1 motif 6)
- RPS21 (ribosomal protein S21)
- DDX60L (DExD/H-box 60 like)
- TPT1 (tumor protein, translationally-controlled 1)
- ANO1 (anoctamin 1)
- GRB10 (growth factor receptor bound protein 10)
- RAI14 (retinoic acid induced 14)
- SCD (stearoyl-CoA desaturase)
- ANKRD11 (ankyrin repeat domain 11)
- AP3B1 (adaptor related protein complex 3 subunit beta 1)
- KDM3A (lysine demethylase 3A)
- DLG1 (discs large MAGUK scaffold protein 1)
- VDAC1 (voltage dependent anion channel 1)
- ERO1A (endoplasmic reticulum oxidoreductase 1 alpha)
- IARS1 (isoleucyl-tRNA synthetase 1)
- SRGAP1 (SLIT-ROBO Rho GTPase activating protein 1)
- HIVEP3 (HIVEP zinc finger 3)
- ZEB1 (zinc finger E-box binding homeobox 1)
- TM4SF1 (transmembrane 4 L six family member 1)
- PODXL (podocalyxin like)
- CAPZA1 (capping actin protein of muscle Z-line subunit alpha 1)
- HYCC2 (hyccin PI4KA lipid kinase complex subunit 2)
- FUT8 (fucosyltransferase 8)
- SPAG9 (sperm associated antigen 9)
- NAV2 (neuron navigator 2)
- UFM1 (ubiquitin fold modifier 1)
- NF1 (neurofibromin 1)
- HSD17B2 (hydroxysteroid 17-beta dehydrogenase 2)
- FSTL1 (follistatin like 1)
- TNS3 (tensin 3)
- OGA (O-GlcNAcase)
- LMAN1 (lectin, mannose binding 1)
- NUCKS1 (nuclear casein kinase and cyclin dependent kinase substrate 1)
- ARF4 (ARF GTPase 4)
- CALU (calumenin)
- IER3 (immediate early response 3)
- MBOAT2 (membrane bound glycerophospholipid O-acyltransferase 2)
- FSCN1 (fascin actin-bundling protein 1)
- PJA2 (praja ring finger ubiquitin ligase 2)
- NPEPPS (aminopeptidase puromycin sensitive)
- SERPINE1 (serpin family E member 1)
- KDM5B (lysine demethylase 5B)
- SEC31A (SEC31 homolog A, COPII component)
- MAP4K4 (mitogen-activated protein kinase kinase kinase kinase 4)
- NRCAM (neuronal cell adhesion molecule)
- SBF2 (SET binding factor 2)
- RRBP1 (ribosome binding protein 1)
- ARPC5 (actin related protein 2/3 complex subunit 5)
- HLA-B (major histocompatibility complex, class I, B)
- CALM2 (calmodulin 2)
- SF3B2 (splicing factor 3b subunit 2)
- UBC (ubiquitin C)
- WSB1 (WD repeat and SOCS box containing 1)
- ABI3BP (ABI family member 3 binding protein)
- THSD4 (thrombospondin type 1 domain containing 4)
- SDCBP (syndecan binding protein)
- TMEM263 (transmembrane protein 263)
- SEMA4B (semaphorin 4B)
- ADAMTS16 (ADAM metallopeptidase with thrombospondin type 1 motif 16)
- COL17A1 (collagen type XVII alpha 1 chain)
- EXOC6B (exocyst complex component 6B)
- GARS1 (glycyl-tRNA synthetase 1)
- CEP170 (centrosomal protein 170)
- ZMYND8 (zinc finger MYND-type containing 8)
- DDX60 (DExD/H-box helicase 60)
- RICTOR (RPTOR independent companion of MTOR complex 2)
- MT1X (metallothionein 1X)
- RSL1D1 (ribosomal L1 domain containing 1)
- COL4A5 (collagen type IV alpha 5 chain)
- RAB1A (RAB1A, member RAS oncogene family)
- FOSL1 (FOS like 1, AP-1 transcription factor subunit)
- EPB41L1 (erythrocyte membrane protein band 4.1 like 1)
- CAVIN1 (caveolae associated protein 1)
- LAMC2 (laminin subunit gamma 2)
- ACTG1 (actin gamma 1)

Set: Everolimus_Hs 766T
Everolimus perturbation in Hs 766T cell line (Tahoe Therapeutics)
